Set: Oleic acid_SW480
Species: Homo sapiens
Database: Harmonizome dataset Tahoe Therapeutics Tahoe 100M Perturbation Atlas
Description: Oleic acid perturbation in SW480 cell line (Tahoe Therapeutics)
Set type: drug perturbation
Association: gene-drug perturbation associations by differential expression of gene following drug perturbation
Measurement: gene expression by RNA-seq

Increased expression (100):
- NKD1 (NKD inhibitor of Wnt signaling pathway 1)
- KRT18 (keratin 18)
- HSP90AA1 (heat shock protein 90 alpha family class A member 1)
- ROBO2 (roundabout guidance receptor 2)
- NAV2 (neuron navigator 2)
- EEF2 (eukaryotic translation elongation factor 2)
- PLEC (plectin)
- VCL (vinculin)
- HSP90AB1 (heat shock protein 90 alpha family class B member 1)
- SLC2A1 (solute carrier family 2 member 1)
- CDK6 (cyclin dependent kinase 6)
- AHNAK (AHNAK nucleoprotein)
- NFAT5 (nuclear factor of activated T cells 5)
- CDH13 (cadherin 13)
- AKAP12 (A-kinase anchoring protein 12)
- CCND1 (cyclin D1)
- INTS6 (integrator complex subunit 6)
- WWOX (WW domain containing oxidoreductase)
- ASPH (aspartate beta-hydroxylase)
- EZR (ezrin)
- TNS3 (tensin 3)
- HNRNPA2B1 (heterogeneous nuclear ribonucleoprotein A2/B1)
- TBC1D8 (TBC1 domain family member 8)
- PTMA (prothymosin alpha)
- ENO1 (enolase 1)
- MYH9 (myosin heavy chain 9)
- ANXA2 (annexin A2)
- FTH1 (ferritin heavy chain 1)
- SPATA13 (spermatogenesis associated 13)
- HSPD1 (heat shock protein family D (Hsp60) member 1)
- KRT8 (keratin 8)
- SPTBN1 (spectrin beta, non-erythrocytic 1)
- SYT1 (synaptotagmin 1)
- FRMD5 (FERM domain containing 5)
- SEPTIN9 (septin 9)
- LOC102724023 (glutamine amidotransferase class 1 domain containing 3B)
- IMMP2L (inner mitochondrial membrane peptidase subunit 2)
- RAD51B (RAD51 paralog B)
- ACTN1 (actinin alpha 1)
- SLC5A3 (solute carrier family 5 member 3)
- LPP (LIM domain containing preferred translocation partner in lipoma)
- YWHAE (tyrosine 3-monooxygenase/tryptophan 5-monooxygenase activation protein epsilon)
- DCBLD2 (discoidin, CUB and LCCL domain containing 2)
- PDLIM5 (PDZ and LIM domain 5)
- DSPP (dentin sialophosphoprotein)
- MSI2 (musashi RNA binding protein 2)
- GMDS (GDP-mannose 4,6-dehydratase)
- EXOC4 (exocyst complex component 4)
- ADGRL2 (adhesion G protein-coupled receptor L2)
- PDE4D (phosphodiesterase 4D)
- SERINC5 (serine incorporator 5)
- YAP1 (Yes1 associated transcriptional regulator)
- LOC112694756 (uncharaterized LOC112694756)
- TMEM123 (transmembrane protein 123)
- LMO7 (LIM domain 7)
- VIM (vimentin)
- DST (dystonin)
- H1-0 (H1.0 linker histone)
- SKAP1 (src kinase associated phosphoprotein 1)
- SDK1 (sidekick cell adhesion molecule 1)
- FLNA (filamin A)
- MAML2 (mastermind like transcriptional coactivator 2)
- BCL2L1 (BCL2 like 1)
- CUX1 (cut like homeobox 1)
- CTNNA1 (catenin alpha 1)
- COBL (cordon-bleu WH2 repeat protein)
- MYO1E (myosin IE)
- SPTAN1 (spectrin alpha, non-erythrocytic 1)
- GNB1 (G protein subunit beta 1)
- ITGB4 (integrin subunit beta 4)
- NPAS2 (neuronal PAS domain protein 2)
- ACTN4 (actinin alpha 4)
- MACF1 (microtubule actin crosslinking factor 1)
- NCEH1 (neutral cholesterol ester hydrolase 1)
- EIF4G2 (eukaryotic translation initiation factor 4 gamma 2)
- AGAP1 (ArfGAP with GTPase domain, ankyrin repeat and PH domain 1)
- HDAC4 (histone deacetylase 4)
- SMAD3 (SMAD family member 3)
- RABGEF1 (RAB guanine nucleotide exchange factor 1)
- SF3B3 (splicing factor 3b subunit 3)
- YWHAZ (tyrosine 3-monooxygenase/tryptophan 5-monooxygenase activation protein zeta)
- RPS4X (ribosomal protein S4 X-linked)
- MYOF (myoferlin)
- ZBTB20 (zinc finger and BTB domain containing 20)
- SMURF2 (SMAD specific E3 ubiquitin protein ligase 2)
- EEF1A1 (eukaryotic translation elongation factor 1 alpha 1)
- SNTB1 (syntrophin beta 1)
- SERBP1 (SERPINE1 mRNA binding protein 1)
- NPM1 (nucleophosmin 1)
- XRCC5 (X-ray repair cross complementing 5)
- HNRNPU (heterogeneous nuclear ribonucleoprotein U)
- ITPRID2 (ITPR interacting domain containing 2)
- DNAJC5 (DnaJ heat shock protein family (Hsp40) member C5)
- LDHA (lactate dehydrogenase A)
- ARIH1 (ariadne RBR E3 ubiquitin protein ligase 1)
- ANO1 (anoctamin 1)
- SMARCC1 (SWI/SNF related BAF chromatin remodeling complex subunit C1)
- TAS2R14 (taste 2 receptor member 14)
- EHBP1 (EH domain binding protein 1)
- FAT1 (FAT atypical cadherin 1)

Decreased expression (100):
GAPDH, RBM39, ESYT2, POLR2A, GOLGA4, DIAPH3, MORF4L2, ZNF292, OXR1, BRWD3, RPS3, PCBP2, LUC7L3, GARS1, PROX1, OGA, UBA6, EIF1, TMSB10, TXNIP, RPS2, CCDC82, MIS18BP1, ARF4, TMEM41B,
ARHGEF12, RICTOR, KMT2C, SMC4, RAB6A, RPLP2, COG5, AKAP9, ASNS, RPL35A, EXOC1, NUP58, RPS29, TBC1D23, NKTR, DDIT4, PPFIBP1, ADAM17, ZMYM2, PDE8A, WASF2, PTEN, CEMIP2, PABPC1, VGLL4,
RPL36, GFPT1, MNAT1, AP3B1, USP3, TAF1D, MED23, CD46, SRP54, RASSF6, WDFY2, SLC25A5, STARD4, MTF2, SPRED2, HSP90B1, PDK3, GBE1, RPS19, CAPZA1, GMCL1, TMF1, ACBD3, KMT2E, RPL36A,
FANCL, PPP2R5C, WDR45B, RPL38, CEP95, TGFBR2, ABCA5, MINDY2, CEP192, PRKAA2, WSB1, RNF43, ITPR2, RPS12, CTNNB1, CDK8, MON2, XPO1, GOLT1B, RPL26, YEATS2, AVL9, RPL28, RPS13, EIF2S2
